Sulfisoxazole_SW 1271
Homo sapiens, Harmonizome dataset Tahoe Therapeutics Tahoe 100M Perturbation Atlas

Sulfisoxazole perturbation in SW 1271 cell line (Tahoe Therapeutics)

Set type: drug perturbation
Association: gene-drug perturbation associations by differential expression of gene following drug perturbation
Measurement: gene expression by RNA-seq

Increased expression (100):
BIRC3 AKAP12 ZC3HAV1 DST ZSWIM6 ENO2 ABTB2 CAPRIN2 ERO1A MYH9 ANGPTL4 PLOD2 EXT1 LMO7 SLC38A2 BASP1 BICD1 PRRC2C PPP1R15A PRKCA HLA-A DTNA NFAT5 MACF1 ITGA2
FNDC3A SQSTM1 HMGA2 HIVEP2 MAP4K4 PDE4D FLNA JAK1 HSP90AB1 FN1 ZNF638 DCBLD2 AGAP1 EGFR SH3KBP1 ZFP36L1 ESYT2 BCAR3 ITGB4 OGA FTH1 SPTBN1 RPS6KC1 DOCK9 NPAS2
JARID2 RBMS1 ERC1 KDM2A SRRM2 HERC4 FMNL2 PTMA NALF1 BAZ1A UACA CPEB4 WWOX INTS6 SAMD4A NCOR2 ANO6 CLIC4 DDX17 PRR16 KMT2C AKAP9 SMURF2 B2M EHBP1
KPNA4 TNRC18 ARHGAP26 MAML3 MED13L RUNX1 ANKRD11 PDLIM5 UBE3A RBBP6 ITPRID2 RASAL2 BAIAP2L1 CEMIP2 OCIAD1 CTNNA1 DOCK4 CAMSAP2 TRIM56 ITGAV RABGAP1L GIGYF2 MEF2A KCNMA1 FOXO3

Decreased expression (100):
GAPDH, LDHA, VIM, DSCAM, ANXA2, HSPA5, DEK, RAB1A, SMC4, IARS1, CANX, ANKRD28, TPT1, GNAS, ECT2, SEMA4B, PPP2CA, TPM4, NIPBL, BIRC6, DNER, ETF1, EIF4G2, NAMPT, TMSB10,
BIRC2, TRIO, HSP90AA1, POLR2A, NCAPD2, PABPC1, COPB1, RPLP1, HNRNPA2B1, NUCKS1, FAF2, CDKAL1, KMT2A, TMEM123, PRRC1, BSG, HNRNPK, ZNF609, RPLP0, MKLN1, LOC112694756, TBC1D5, NCEH1, H3-3B, TM4SF1,
RPL35A, BTG1, SEPTIN7, RPS15, SMYD3, PNRC1, ARPC2, RPL27A, TAF1D, PAN3, SNRNP200, CLASP2, TOP2A, AHCTF1, ATF7IP, WDR45B, PAPOLA, PPFIA1, ZC3H11A, NUP58, ATP13A3, KIAA1958, TTC3, LCORL, HNRNPH1,
ZFR, NOP58, ETNK1, KIF4A, UBE2V1, TXNRD1, MAPKAP1, YY1, PDS5A, CLTC, WAC, UBB, COPB2, GNAQ, RPL30, TPX2, ITGB1, MARCHF6, GFPT1, ZC3H6, SNX14, KHDRBS1, RAD21, RAD51B, XPO1
